Gene list: Mouse inguinal fat 5 months vs 24 months GSE25325 aging:278
Species: Mus musculus
Database: Enrichr library Aging Perturbations from GEO
Study: GSE25325
Set type: genes differentially expressed between older and younger samples
Resource: http://www.ncbi.nlm.nih.gov/geo/

Up-regulated or higher (331):
Pcyox1, Mocs2, Atp6v0e, Smdt1, G0s2, Ckb, LOC102639841, Gsto1, Capns1, Atp1b1, H2-D1, Pnpla5, 2210419D22Rik, Coxfa4l3, Xbp1, Rpl28, Eif5a, Cbr2, Saa3, Scp2, Gltp, Cygb, Col4a2, Tiam1, Gpx3,
Eif4a1, Acot1, Mfsd2a, Tacstd2, Dbi, Crip2, H2bc7, Gjb6, Rps26, Idi2, Atp6v1b2, Nnmt, Cfp, Emp2, Asprv1, H1f2, Comt, Zyx, Mvd, Bglap3, Acly, Ier3, Rps2, Cpe, Sprr4,
Awat2, Igfals, Mrps6, Rps14, Atp1a1, Acot5, Tmem254, Acsl5, Crct1, Aebp1, Vamp3, Arln, Nadk, Rps15, Hsd17b12, Tex264, Trim29, Anxa2, Serpinf1, Ppia, Egr2, Eepd1, Stard5, Mfge8, Krtdap,
Lgals1, Hacl2, Dctn2, Rpl9, Col4a1, Sgpp1, Sprr1a, Gja1, Slc48a1, Krt17, Ndufa3, Timp4, Agps, Ebpl, Lamtor4, Cstb, Igfbp4, H2bc11, Grina, Lcn2, Acad9, Acta2, Psmb7, Tecr, Panx3,
Apoe, Rras, Ostf1, Eef1a1, Hilpda, Sfrp5, Ifitm2, Plin4, Copz2, Ppif, Lpgat1, Ly6d, Ubg, Uba52, Pomp, Dhcr24, Dgat2, S100a6, Vim, Atp6v0d1, Anxa5, Ubb-ps, Defb6, Cyb5b, Krt79, Tuba1a,
Atp5if1, Lep, Sbds, P4hb, Rnf181, Cdr2, Xdh, Rpl38, Rps12, Ubl5, Tuba1b, Hibadh, Ifitm3, Fis1, Sncg, Dmkn, Slpi, Krt15, Soat1, Lamp1, Pgp, Gas6, Got2, Gjb3, Trim8,
Aldh2, Ly6e, Selenos, Pdlim1, Eif3l, Lgals7, Rps29, Gdpd1, Fdps, Gabarapl1, Cyp2f2, Fbxo6, C4a, Lpl, Pdss1, Cavin3, Nfe2l1, Mgll, Prelp, B2m, Mmp2, Krt23, Pgs1, Trf, Irx2,
Rab15, Idi1, Actr1a, Scd1, Oxct1, H2ac13, Klk10, Niban2, Litaf, Ccl8, 2610016A17Rik, Rplp1, Psapl1, Pcbp1, C1qc, Lhpp, Cebpb, Rhbdf1, Rps4x, Apmap, H2bc6, Gm12816, Lgals3bp, Tmem45b, Gpc1,
Acaa1a, Tlcd4, Slc46a3, Mgst3, Oat, Tubb4b, Cd209f, Inmt, Fads2, Rtn3, Fah, Serping1, Igfbp5, Serpine2, H2bc9, Edn1, Cish, Grn, Hba-a1, Mif, Dhrs7, Rps27l, Zfyve21, Snhg11, Cyp2b19,
Gpx4, Fads1, Brk1, Ermp1, Tmbim4, Btf3, Pon2, Plin2, C4b, App, Cd59a, Fkbp4, Trir, Sec13, Apoc1, Atp6v1e1, Idh1, Gjb2, Arl6ip1, Ormdl3, Loricrin, Nupr1, Psmb2, Morf4l2, C1qb,
Akr1a1, Sparc, Tmem97, Prdx5, Cd9, Csrp1, Sox9, Ssr4, S100a11, Acat2, Gstm2, Csprs, 9930105H17Rik, Nomo1, Lypd3, Paqr7, Glrx, Msmo1, Rnpepl1, Ppa1, Tmem109, Slc23a3, Psap, Endod1, Ide,
S100a1, Psmb4, Fxyd3, Actn4, Adh1, Psmd1, Slc25a5, Emb, Ly6g6c, Plpp3, Nedd8, Aldh3a2, Bag3, Atp5f1d, Gabarap, Prr13, Atp12a, Ank, Fkbp1a, Ltf, Emp1, Bri3, Gsdma, Bcap31, Rps6,
Mgst1, Mlf2, Myl6, Hsd17b4, Hsd11b1, Rpl18, Bbln, Rpl34, Orm1, Sp140l2, Tmbim6, Dctn3, Npr3, Hr, Rpl41, Ahnak, Sun2, Psma2, Pdia3, Timp2, Coq6, Krt14, Laptm4a, Rps5, Axl,
Mt1, Cryab, Cdsn, Palmd, Fa2h

Down-regulated or lower (269):
Mylpf, Ampd1, Myh4, Cfd, Atp2a1, Atp5pd, Pnpla3, Saraf, Btg1, Srsf2, Ppp1r1a, Myoz1, Map3k1, Isca1, Atp5mf, Rps7, Cd164, Xlr4a, Tnnc2, Jpt1, Hspb8, Ctsb, Cox7a1, Etfb, Gm10029,
Retnla, Rps21, Gstz1, Slco2b1, Cox6b1, Pnpla2, Serinc1, Pfkm, Cd79b, Srp14, Uqcrh, Ckm, Rps12-ps24, Sem1, Lrg1, mt-Cytb, Klf2, Cenpb, Des, Pptc7, Ifi27, Mfn2, Cdo1, Eci1, Tmem120a,
Srr, Csk, Ndufs4, mt-Nd1, Adipoq, 2310033F14Rik, Nrep, Sell, Gm15834, Gadd45g, Fam78a, Chchd10, Myl1, Arpc2, Atp5mc3, Pvalb, Lypla2, Gimap6, Pwwp3a, Prnp, Ppp1r3c, Prkacb, mt-Nd4l, Nme1, Arhgef3,
Sgk1, Coro1a, Gm6988, Ndufs7, Ndufa13, Laptm5, C3, Dusp1, Eif1, H2-Ab1, H2-K1, Ccl5, Cav1, Cox6c, Slc1a3, Etfa, Sumo2, Cotl1, Tpm2, Tbc1d10c, Dnajc15, Tmem200b, Mup1, mt-Co2, Cyp2e1,
Rnaset2b, Stk17b, Mfng, Aco2, Rasl12, Pgm2, Clec2d, Cd3d, Alas1, mt-Atp6, Glg1, Tmsb10, Actn3, Fmo1, Cidea, Ccl21a, Sif1, H2-Aa, Eef1b2, Actb, Ndn, Pgam2, LOC100041504, Rpl39, Ywhab,
Atp5f1b, Clic4, Cetn3, Klf9, Fth1, Ldha, Cept1, Acss1, Ppp1r18, Chchd1, Zfp36l1, Cpt2, Erich5, Itpr1, Rpl12, Cidec, Tmem43, Idh2, Thrsp, Hnrnpm, Acadsb, Pde4dip, mt-Nd6, Mybpc2, Lmo2,
Uba7, Gapdh, Satb1, Tnnt3, Rps3, Hvcn1, Luc7l3, CCL21C, Mrps24, Rpl18a, Rarres2, H2-Eb1, Acta1, Cox6a2, Cox5a, Amy2a5, Cox4i1, Gpd1, Gpx8, Naca, Acadm, Tmem184b, Ces1d, Rpl32, Dgkq,
Shisa5, Med28, Acsl1, Fhl1, Bcl6, Rhbdl2, Cd8b1, Rps3a1, Ptp4a1, Gm4832, Ftl1, Dazap2, Ffar2, Pank3, Tmed10-ps, Ifi27l2a, Glycam1, Tap2, Sult1a1, Il4i1, Ces1f, Zeb1os1, Rn18s, Adss1, Syvn1,
Arhgdib, Tmod4, Rpl3, Rap1b, Cd52, Cd72, Esam, Sfxn1, Hsp90b1, Eno3, Lck, Tnni2, Ggnbp2, Rpl27, Rpl3l, Cggbp1, Emc6, Prkd2, Hadhb, Grk2, Dnajc7, Herpud1, Mapre1, Aldh6a1, Rps11,
Pip4k2a, Elovl5, Igfbp7, Gpx1, Aplp2, Ccdc3, Nrg4, Ywhag, Rgs10, Prelid3b, Agpat2, Lmo4, Mup6, Tmsb4x, Cox8b, Pi16, Ginm1, Mup2, Coxfa4, Slc25a3, Aldoa, Adissp, Ndufa1, Cs, Klhl6,
Cytip, Hsd17b8, Dok3, Mcl1, Appbp2, Mbnl1, Picalm, Hspb6, Tcap, Samd9l, Degs1, Grcc10, Lyz1, Sbk1, Rps25, Fcmr, Prps1, Ckmt2, Aacs
